Organism: Homo sapiens
Source: Harmonizome dataset CMAP Signatures of Differentially Expressed Genes for Small Molecules
Set type: small molecule perturbation
Association: gene-small molecule associations by differential expression of gene following small molecule perturbation
Measurement: gene expression by microarray

Increased expression (98):
ACVR1B, AGRN, ALMS1, AP5Z1, APOBEC2, ARHGDIG, ARHGEF2, ARL4C, ATP2A3, BLTP3B, BPGM, C3orf18, CASP2, CFLAR, CRKL, DAPP1, DCAF13, DCAF15, DIS3, DNAJB12, DPYS, ECE1, EGFR, ERAP1, EVPL,
FGD1, FILIP1L, GINS4, GNL3L, GPATCH4, GPR157, GREB1, H4C6, HEY2, HFE, HMGN5, HMOX1, HOXA10, IL17RA, IL6ST, ITGA10, JAK2, KLHL22, KRT17, MAP4, MED18, MVP, MYL10, NGLY1, NMT2,
NR3C1, NR4A1, NUDT18, PCM1, PDLIM5, PER1, PIK3R2, PIP5K1A, PLK3, PPIA, PPP1R9A, PRKAR1B, PSMB2, PXN, RASSF1, REPS1, RETN, RFPL3, RNF19A, RNF2, RNFT1, SERGEF, SMAD5, SPTBN1, SPTLC2,
ST3GAL2, STARD3, TAF1C, TAFAZZIN, TBKBP1, TBX10, TBXA2R, TGFB2, TLK1, TM6SF1, TMEM63A, TMLHE, TMT1A, TNFSF9, TRAF2, USB1, UTP18, WDR76, WIZ, YIPF2, ZNF428, ZNF440, ZNF652

Decreased expression (99):
- ABCA11P (ATP binding cassette subfamily A member 11, pseudogene)
- ADGRE5 (adhesion G protein-coupled receptor E5)
- ALG12 (ALG12 alpha-1,6-mannosyltransferase)
- AMPD1 (adenosine monophosphate deaminase 1)
- ANKRD36 (ankyrin repeat domain 36)
- ANXA2P3 (annexin A2 pseudogene 3)
- APBB3 (amyloid beta precursor protein binding family B member 3)
- ASAP1-IT1 (ASAP1 intronic transcript 1)
- ASB9 (ankyrin repeat and SOCS box containing 9)
- ATP8B2 (ATPase phospholipid transporting 8B2)
- BFSP1 (beaded filament structural protein 1)
- BGLAP (bone gamma-carboxyglutamate protein)
- BICRA (BRD4 interacting chromatin remodeling complex associated protein)
- CAPN15 (calpain 15)
- CCDC121 (coiled-coil domain containing 121)
- CCDC85C (coiled-coil domain containing 85C)
- CHRM3 (cholinergic receptor muscarinic 3)
- CLDN9 (claudin 9)
- CRELD1 (CRELD disulfide isomerase 1)
- CRY2 (cryptochrome circadian regulator 2)
- CTC1 (CST telomere replication complex component 1)
- CWC25 (CWC25 spliceosome associated protein)
- DEAF1 (DEAF1 transcription factor)
- DSCAM (DS cell adhesion molecule)
- EFHD2 (EF-hand domain family member D2)
- EPHX2 (epoxide hydrolase 2)
- EPPK1 (epiplakin 1)
- FAM131A (family with sequence similarity 131 member A)
- FGF23 (fibroblast growth factor 23)
- FMOD (fibromodulin)
- GCNT2 (glucosaminyl (N-acetyl) transferase 2 (I blood group))
- GNG4 (G protein subunit gamma 4)
- GPR143 (G protein-coupled receptor 143)
- GTPBP2 (GTP binding protein 2)
- GUCY1B2 (guanylate cyclase 1 soluble subunit beta 2 (pseudogene))
- H3C2 (H3 clustered histone 2)
- HS1BP3 (HCLS1 binding protein 3)
- HSD17B1 (hydroxysteroid 17-beta dehydrogenase 1)
- INPP5J (inositol polyphosphate-5-phosphatase J)
- KAZALD1 (Kazal type serine peptidase inhibitor domain 1)
- KCNK12 (potassium two pore domain channel subfamily K member 12)
- KIF13B (kinesin family member 13B)
- KRT13 (keratin 13)
- KYAT1 (kynurenine aminotransferase 1)
- LIME1 (Lck interacting transmembrane adaptor 1)
- LINC00115 (long independently transcribed non-coding RNA 115)
- LOC390998
- LPAR4 (lysophosphatidic acid receptor 4)
- LRP3 (LDL receptor related protein 3)
- LRRC37A2 (leucine rich repeat containing 37 member A2)
- MAST3 (microtubule associated serine/threonine kinase 3)
- MATK (megakaryocyte-associated tyrosine kinase)
- MMP15 (matrix metallopeptidase 15)
- MMP9 (matrix metallopeptidase 9)
- MRPL52 (mitochondrial ribosomal protein L52)
- NPM3 (nucleophosmin/nucleoplasmin 3)
- NPY1R (neuropeptide Y receptor Y1)
- NT5E (5'-nucleotidase ecto)
- NXPH4 (neurexophilin 4)
- P3H1 (prolyl 3-hydroxylase 1)
- PDPR (pyruvate dehydrogenase phosphatase regulatory subunit)
- PLD2 (phospholipase D2)
- PLEKHB1 (pleckstrin homology domain containing B1)
- PPP1R26 (protein phosphatase 1 regulatory subunit 26)
- PRELID3A (PRELI domain containing 3A)
- PRPH (peripherin)
- PTPRE (protein tyrosine phosphatase receptor type E)
- RAB4B (RAB4B, member RAS oncogene family)
- RHPN1-AS1 (RHPN1 antisense RNA 1)
- RNF121 (ring finger protein 121)
- RPAP1 (RNA polymerase II associated protein 1)
- RPH3AL (rabphilin 3A like (without C2 domains))
- SAMHD1 (SAM and HD domain containing deoxynucleoside triphosphate triphosphohydrolase 1)
- SCN1B (sodium voltage-gated channel beta subunit 1)
- SEMA4A (semaphorin 4A)
- SH2B3 (SH2B adaptor protein 3)
- SKA1 (spindle and kinetochore associated complex subunit 1)
- SLC12A8 (solute carrier family 12 member 8)
- SLC38A12 (solute carrier family 38 member 12)
- SLC9A1 (solute carrier family 9 member A1)
- SND1-IT1 (SND1 intronic transcript 1)
- STAG3 (STAG3 cohesin complex component)
- STAG3L1 (STAG3 cohesin complex component like 1 (pseudogene))
- TBC1D19 (TBC1 domain family member 19)
- TESK1 (testis associated actin remodelling kinase 1)
- TMC5 (transmembrane channel like 5)
- TMPRSS3 (transmembrane serine protease 3)
- TOM1 (target of myb1 membrane trafficking protein)
- TRABD (TraB domain containing)
- TRAIP (TRAF interacting protein)
- TUBA3C (tubulin alpha 3c)
- TUBGCP5 (tubulin gamma complex component 5)
- VAX2 (ventral anterior homeobox 2)
- VCPIP1 (valosin containing protein interacting protein 1)
- VGF (VGF nerve growth factor inducible)
- ZNF250 (zinc finger protein 250)
- ZNF35 (zinc finger protein 35)
- ZNF586 (zinc finger protein 586)
- ZNF747 (zinc finger protein 747)

Set: iopromide-3481
